# Targeted Degradation Non-Catalytic Aurora GSE141911 1

Organism: Homo sapiens
Source: Enrichr library RNAseq Automatic GEO Signatures Human
Set type: genes differentially expressed between conditions of a GEO RNA-seq study

Up-regulated or higher (250):
ORMDL2, SECTM1, PIGP, SH3BP1, BAG4, PMS2P5, GALNS, STRADB, ADD3, TMEM273, RP2, VPS36, HMMR, SEL1L3, SMG1P2, CD38, HNRNPUL2-BSCL2, SEMA4B, SIDT1, ILRUN, TBL2, NDRG1, GYS1, GFM2, BAIAP2,
FBRS, PTCD1, WDR45B, CPTP, NPC1, ZNF503, PLIN2, RP11-424C20.2, TRAK1, ZNF879, TRIM22, ZBED6, RP11-500M8.7, EXOG, SSH3, PTGES3L-AARSD1, MBOAT7, ADA2, NAA80, CCRL2, ADCK1, ZNF555, CD82, FLNA, TMEM14B,
TNFRSF21, KPNA2, NCF1, GTF2H4, SYVN1, LYZ, SEC24A, SHFL, TOP1, PTPN23, AREL1, MIDEAS, ACAD10, CYB561D1, INO80B-WBP1, SULT1A3, STOX2, NOMO3, RP11-550F7.1, IFT20, EIF1AY, VWA5A, BST1, TBC1D3L, VAT1,
KHDC1, DENND1B, GINS4, MAB21L3, NFE2L1, UNC119, ADCY9, LSM12P1, CTD-2287O16.1, PTPN3, ARL6IP1, POLR2A, NACC2, ATAD5, REEP3, METTL15, RAB18, ZNF658, RP11-201K10.3, RIT1, OGA, IST1, SYNRG, CTD-2370N5.3, CORO2A,
RNF26, AHNAK, BMF, MDN1, RECQL, DDX12P, FGD2, MED12, AL022067.1, AL589743.1, TRIB1, ZNF358, SLC30A7, CTTNBP2NL, TRIM46, AC013461.1, PSMC1P1, PLK1, ZNG1C, ABHD14A-ACY1, RP11-134F2.8, AGO1, CH17-258A22.4, HMOX1, SPTSSA,
AC009060.1, AP000769.1, FGFR1OP2, ORAI2, KMT2A, ERP44, CDAN1, ZHX2, DYNC1H1, GABARAPL1, DCUN1D1, MADD, PRRC2C, AUH, AC006011.4, RP11-644F5.10, PDPK2P, TBCE, PLCD3, APBB1IP, ZNF385A, SRPK2, PLEC, GPCPD1, MYH9,
BZW1P2, STAT5B, ROGDI, KMT2B, SMIM3, TYRO3, TIMP2, BAZ2A, ARHGEF18, NCKAP5L, RPL36A-HNRNPH2, JMJD1C, GTF2H2C, PEX16, MEGF9, AFG3L2, IGF2R, NDST1, FBXL19, MAPKBP1, RHOBTB2, TFDP2, DAAM1, PIK3CB, CLPTM1,
FAM120AOS, LHFPL2, REL, AC009133.22, CPM, LRRFIP2, RAB8B, LTB4R2, H2AC6, PTGER4, ANPEP, ZBED8L, SV2A, ARAP3, SQSTM1, SACK1D, CD68, MTERF4, DNAJC25-GNG10, NCSTN, WASF1, GSTM4, GBP4, NME6, TIPE1,
LAMP1, RPS6KC1, CH507-9B2.4, FAM219A, GLG1, NCKAP1L, SPIRE1, RTEL1-TNFRSF6B, INTS6, ATP9B, P2RX4, SDC2, PREX1, ZNF804A, MTHFSD, ZNF561, HPDL, CSTPP1, PPCDC, SPTAN1, NKIRAS1, IGSF8, NISCH, PPARA, MX2,
OXCT1, SLC25A20, EPB41L2, ARMC1, SARDH, TTC28, AGFG2, PI4K2A, ETV3, ZNFX1, DYRK3, CREBBP, SPDYE6, BRD1, SAMD9, ZKSCAN8, MR1, ERCC6, LRG1, FANCB, LACC1, PDPR, ERMAP, ADGRE2, METTL9

Down-regulated or lower (250):
AACS AC012314.1 AC012314.2 AC012314.3 AC012314.4 AC012314.5 AC012314.6 ADAMTS2 ADO AGTRAP ALDOC ANAPC4 ANKRD13D AP2A2 AP3S2 ARGLU1 ARMCX7P ARPC1A ASGR2 ASNS ATF4 AZU1 B4GALT1 BBS4 BLOC1S1
BOLA2B BPGM BRF2 C19orf48P CALML4 CAPS CARNMT1 CBX8 CCDC12 CCDC122 CENPM CFAP418 CFAP68 CFL2 CH17-5A7.1 CH507-9B2.3 CHAC1 CHKA CHORDC1 CNOT3 COMMD3 COQ6 CRELD2 CRLF3 CTB-63M22.1
CTC-260F20.3 CTD-2116N17.1 CTD-2207O23.3 CTD-2369P2.12 CTD-3092A11.1 CTH CYB5R1 DDAH2 DDIT3 DDIT4 DMWD DNA2 DNAJB11 DUS3L DUXAP9 DYNC2I1 ECM1 EEF1A1P6 EFHC1 EIF2S2P4 EIF3FP3 EIPR1 EXOSC6 FAM117B FAM171A2
FAM47E-STBD1 FANCE FBXL14 FDX2 FITM2 FSD1L FTO GATM GBA2 GEMIN7 GIN1 GNG10 GPC1 H3P6 HDDC3 HLA-DRA HNRNPDL HSPA1B ICOSLG IFFO1 IKBIP IL10RB IL23A IL3RA INHBE
IRF5 ITPA JMJD6 JMJD7 KAZN KBTBD4 KCTD12 KREMEN1 LIN37 LOC102724594 LPCAT1 LRFN3 LRRC28 LRRC37A3 LRRC45 LRRC47 LYRM1 MAP3K7 MAZ MDM4 MED7 MINAR1 MIS12 MIX23 MORN2
MRE11 MRM1 MRNIP MRPL28 MRPL33 MRPS15 MS4A2 MSH5-SAPCD1 MSTO2P MTND1P23 MTX1 NAMPTP1 NBPF8 NELFA NHLRC3 NKIRAS2 NKX3-2 NPEPL1 NREP NRF1 NSUN5P2 NTSR1 NUDT2 NVL OSER1
PACC1 PANK1 PDCL3 PDE12 PDGFA PHGDH PHLDB3 PI4KAP2 PIN4 PIP5K1A PLD3 POC5 POLR2J2 PPAN-P2RY11 PPM1K PPP1R35 PRAME PRELID1P1 PSAT1 PSMC3IP PSMG2 PTGES3L PTRH1 RAB23 RAB43
RHPN1 RMDN3 RNPC3 RP11-1212A22.1 RP11-308D16.2 RP11-309L24.4 RP4-539M6.19 RP4-583P15.15 RP9P RPF1 RPSAP14 SAMD1 SCAND1 SCART1 SCRN2 SEC13 SELENOW SEMA4D SENP3-EIF4A1 SETD4 SETD6 SFSWAP SKIL SLC25A1 SLC25A38
SLC27A2 SLC2A9 SLC35D4 SLC4A1AP SMARCC2 SMPD3 SMTN SPATS2 SPDYE10 SRP9P1 SRPRB SULT1A4 TBC1D24 TBXA2R TEAD3 TEN1-CDK3 TFAP4 TFIP11 THEM4 THUMPD2 TIPE2 TMBIM4 TMED7-TICAM2 TMEM106C TRPV2
TTC23 TYW1 UBL4A UBTF UPF3A VEGFA WASH6P WDR74 XXBAC-BPG246D15.9 YOD1 ZDHHC14 ZNF202 ZNF250 ZNF252P ZNF321P ZNF337 ZNF37BP ZNF419 ZNF506 ZNF558 ZNF581 ZNF658B ZNF689 ZNF814 ZNG1F

Study: GSE141911
